Set: trim28 23493425 cd71pluster119plus sorted from bone marrow lof mouse gpl6887 gse44063
Species: Mus musculus
Database: Enrichr library TF-LOF Expression from GEO
Study: GSE44063
Set type: genes differentially expressed after knockdown, knockout, mutation or overexpression of the named gene
Resource: http://www.ncbi.nlm.nih.gov/geo/

Up-regulated or higher (1531):
1110038B12Rik, 1700012O15Rik, 1700028E10Rik, 1810009A15Rik, 2010015P12RIK, 2210016L21Rik, 2310009B15Rik, 2410002F23Rik, 2510042H12Rik, 4930522L14Rik, 4930535I16Rik, 4932439E07Rik, 4933404K08Rik, 5430406J06Rik, 6230400D17Rik, 9430014F16Rik, 9430015G10Rik, 9430078K10RIK, Aars1, Aatf, Abca3, Abcb4, Abcb9, Abcf2, Abhd11os,
Abhd4, Abtb1, Acaa2, Acadl, Acadm, Acads, Acadsb, Ackr1, Acot10, Acot7, Acot9, Acsl1, Acsl5, Acss1, Acss2, Actb, Adamtsl5, Add2, Adgre1, Adipor2, Adk, Adra2c, Adrb2, Aebp2, Afg3l1,
Afg3l2, Agfg1, Agpat4, Agtr1a, Ahcy, AI413582, AI597468, Aifm1, Aimp1, Aimp2, Ak2, Akap7, Akr1a1, Akt3, Alas2, Aldh1a1, Aldh4a1, Alg14, Alg6, Alg9, Alkbh3, Alkbh8, Als2, Alyref, Amd1,
Amdhd2, Amer2, Amer3, Anapc5, Angptl6, Ank2, Ankrd22, Anks3, Ankzf1, Ap1ar, Ap1g2, Ap3b1, Apex1, Apip, Aplf, Arel1, Arfgap1, Por, Arhgap19, Arl4a, Arpc4, Asah2, Asb1, Asns, Asxl2,
Atf4, Atg12, Atl3, Atp13a3, Atp5f1d, Atp5f1e, Atp5if1, Atp5mc3, Atp5mg, Atp5pf, Atp5po, Atp6ap2, Atp6v0a2, Atp6v0d1, Atp8b2, Rad54l, Atxn2l, AU022252, Auh, Babam2, Bach1, Bag1, Bag5, Banf1, Bard1,
Bbln, BC006779, BC026590, BC030336, BC031181, BC048355, BC048644, BC052486, BC100530, Bcap29, Bccip, Bcl11a, Bcl2l1, Bcl9, Bclaf1, Becn1, Bet1, Bex4, Birc2, Birc5, Bltp3a, Blvra, Bnip3l, Bola1, Bola2,
Bola3, Bop1, Bpnt2, Bptf, Brix1, Bsdc1, Btf3, Btla, Btrc, C030034I22Rik, C1qtnf4, C8g, Ca13, Cacnb4, Cad, Calhm2, Camk1, Capg, Cars2, Cat, Cbr1, Cbx3, Ccar1, Ccdc124, Ccdc126,
Ccdc174, Ccdc32, Ccdc47, Ccdc77, Ccdc90b, Ccdc92b, Ccl27a, Ccl5, Ccna2, Ccnd3, Ccndbp1, Ccng1, Ccnq, Ccnt2, Ccny, Cct4, Cct6a, Cd2, Cd209f, Cd248, Cd33, Cd59b, Cd74, Cd79b, Cd99l2,
Cda, Cdc20, Cdc27, Cdc37l1, Cdc6, Cdca8, Cdk2ap1, Cdkn1a, Cdkn3, Cdr2, Cdt1, Cebpd, Cenpl, Cenpm, Cenpn, Cenpw, Cep295, Cep57l1, Cep97, Cers2, Cetn4, Cfap119, Cfap126, Cflar, Chac1,
Chaf1b, Chchd1, Chchd6, Chd1l, Chd2, Chd4, Chic2, Chp1, Chst3, Chtf8, Ciao2b, Cib1, Cilk1, Cinp, Cipc, Cirsr, Cish, Cited4, Cklf, Cldn34c1, Cldn9, Clns1a, Clpp, Clpx, Clspn,
Cmas, Cnot2, Cnot6, Coa4, Col5a1, Cope, Copg1, Cops5, Cops9, Coq3, Coq6, Coq7, Cox18, Cox4i1, Cox5a, Cox5b, Cox6b1, Cox7c, Cox8a, Coxfa4, Cp, Cpa3, Cpeb3, Cpm, Cpne2,
Cramp1, Creb3l2, Crebbp, Creg1, Cript, Crlf1, Crlf3, Cryl1, Csnk1d, Csrp1, Ctdnep1, Ctdsp2, Ctnna1, Ctnnb1, Ctps1, Ctsb, Cttn, Cuta, Cwf19l1, Cxxc1, Cyc1, CYHR1, Cyp11b2, Cyp26a1, Cyp2a5,
Cyp4b1-ps2, D030056L22Rik, D030063E12, D330004O07Rik, D830030K20Rik, D8Ertd738e, Daam1, Dad1, Dag1, Dapk2, Dapp1, Dars2, Dazap2, Dbi, Dcaf12, Dcaf6, Dclk2, Dclre1b, Dctn6, Ddx21, Ddx46, Ddx49, Degs1, Dennd10, Dennd2b,
Dennd4a, Dennd6a, Dgkz, Dguok, Dhps, Dhrs11, Dhrs7b, Dhx58, Diablo, Diaph3, Dido1, Dap3, Dlgap4, Dnaaf1, Dnaja4, Dnajb2, Dnajb6, Dnajc19, Dnajc3, Dnajc4, Dnajc6, Dnajc9, Dnttip1, Dph1, Dph3,
Dpm2, Dpp6, Dpp7, Dpy30, Drc2, Dsel, Dtd1, Dtd2, Dtwd1, Dtx3l, Dtymk, Dusp11, Dusp15, Dusp19, Dym, Dync1li2, Dynll1, Dynlt2b, Dyrk1b, Dyrk3, E2f3, Ebi3, Ebna1bp2, Ebp, Ecsit,
Eef1a1, Eef1b2, Eef1e1, Eef1g, Eef2k, Efcab14, Egfl7, Ehmt1, Eif1ad, Eif2a, Eif2b4, Eif2b5, Eif2d, Eif2s2, Eif3d, Eif3f, Eif3g, Eif3l, Eif4a1, Eif4ebp1, Eif4h, Eif5, Eif5a, Elf2, Elob,
Elovl1, Elp1, Elp5, Emc3, Emc4, Emc6, Emc7, Emc8, Eme1, Endod1, Eno3, Entpd4, Ep400, Epb41, Ercc3, Ercc5, Erfe, Erg28, Ergic2, Erich2, Erlec1, Esyt2, Etf1, Etfa, Etfb,
Etfrf1, Evi5, Exosc10, Exosc2, Exosc7, Ext1, F2r, Faap100, Fadd, Faf1, Fahd1, Fam117a, Fam174c, Fam193b, Fam216a, Fam220a, Fam50a, Fanca, Fance, Fancm, Farsb, Fau, Fbxl3, Fbxo10, Fbxo30,
Fbxo9, Fbxw2, Fcer1a, Fcer1g, Fcho2, Fcmr, Fdps, Fech, Fem1c, Fezf2, Ffar2, Ffar3, Fgd2, Fgf22, Fgfr1op2, Fgfrl1, Fis1, Fkbp2, Fnta, Foxred1, Fra10ac1, Frrs1, Fryl, Fth1, Ftsj1,
Furin, Fxn, Fxr1, Fzd4, Fzd5, Fzr1, Gabrb1, Gadd45a, Gadd45g, Gapvd1, Gars1, Gata1, Gatc, Gba1, Gcdh, Gch1, Gclm, Gcnt1, Gde1, Gdi1, Ghitm, Gimap1, Gimap6, Gimap8, Gin1,
Gins4, Gipc1, Glmp, Glo1, Gm10052, Cycs, Gm12816, Gm13981, Gm14407, Gm17259, Gm5347, Gm57858, Gm6988, Gm9725, Gm9902, Gmpr, Gnas, Gnat3, Gnb1, Gnl2, Gnl3, Gnptg, Golga2, Gpank1, Gpbp1,
Gpcpd1, Gpx4, Grap2, Grina, Grpel1, Gsk3b, Gspt1, Gstp1, Gstt2, Gtf2e1, Gtf3c5, Guca1b, Guk1, Gvin1, Gzf1, H2-Aa, H2-Ab1, H2-DMa, H2-DMb1, H2-DMb2, H2-Eb1, H2-Oa, H2-Ob, H2ac11, H2ac12,
H2ac15, H2ac20, H2ac21, H2ac7, H2az1, H3c7, Hacd1, Hacd3, Hacd4, Hadha, Hagh, Hat1, Hax1, Hbb-b1, Hbb-b2, Hbp1, Hbq1a, Hbq1b, Hdac2, Hdac4, Hdgf, Hectd1, Hectd3, Hint1, Hint3,
Hipk1, HIST1H2AP, Hmces, Hmga1, Hmgcl, Hmgxb3, Hnrnpab, Hnrnpk, Hnrnpll, Hoxc4, Hpf1, Hprt1, Hsd17b1, Hsd3b7, Hsdl1, Hspa8, Hspbap1, Hspd1, Hspe1, Hsph1, Huwe1, Hycc1, Hykk, Hypk, Iah1,
Iars1, Icam1, Ice2, Idh3a, Idh3b, Ifi27, Ifi30, Ifna1, Ifna6, Ifrd2, Ift140, Igbp1, Ikbkg, Il18bp, Il20ra, Il22ra1, Il27ra, Ilf2, Ilkap, Ilrun, Immp2l, Impdh2, Inafm2, Inhca, Ino80c,
Inpp5j, Inpp5k, Ints9, Iqgap2, Irak2, Ireb2, Irf2, Isca1, Iscu, Isg20, Isy1, Itgb1bp1, Itpr2, Jade1, Jak2, Jkamp, Jmjd8, Jpt1, Kansl2, Katnal1, Kbtbd2, Kbtbd4, Kcmf1, Kcnc4, Kcnk5,
Kcnn4, Kctd20, Kdm3a, Kdm7a, Keap1, Mpp1, Kif22, Kif23, Kiz, Klf1, Klf16, Klhdc2, Klhl17, Klhl25, Klhl26, Knstrn, Kntc1, Kpna1, Kras, Krtcap3, Ksr1, Lancl1, Lcmt1, Lcor, Ldah,
Ldb1, Ldb3, Lefty1, Leprot, Lgr6, Limd1, Lman2l, Lmna, LOC432459, LOC545285, Lonp1, Lonp2, Loxl4, Lrp10, Lrpap1, Lrrc57, Lrrc59, Lrrfip2, Lrwd1, Lsm10, Lsm12, Lsm14b, Lsm4, Ltap1, Ly6a,
Ly6d, Lysmd1, Lztr1, Mad2l2, Mak16, Map2k4, Map3k1, Map4k1, Mapda, Mapk1ip1l, Mapk8, Mapre1, Marchf2, Marchf6, Mcm10, Mcm4, Mcm5, Mdh1, Mdh2, Mdm2, Mea1, Med11, Med12, Med13, Med20,
Med22, Med8, Mef2a, Melk, Memo1, Metap1d, Mettl2, Mettl28, Mettl6, Mff, Mfn2, Mgl2, Mgst1, Mia2, Micos13, Micu2, Mix23, Mknk1, Mkrn1, Mlkl, Mllt3, Mmp19, Mmp1a, Mns1, Mob1b,
Morc3, Mpc2, Mphosph6, Mpi, Mre11a, Mrgprg, Mrnip, Mrpl11, Mrpl13, Mrpl15, Mrpl18, Mrpl22, Mrpl23, Mrpl34, Mrpl37, Mrpl40, Mrpl42, Mrpl46, Mrpl49, Mrpl54, Mrpl58, Mrps10, Mrps11, Mrps12, Mrps16,
Mrps17, Mrps18a, Mrps22, Mrps23, Mrps24, Mrps33, Mrps34, Mrps5, Mrps7, Mrs2, Mrto4, Ms4a3, Msh6, Msi2, Msrb2, Mt1, Mta3, Mthfd1, Mthfd2, Mthfs, Mtif2, Mtmr3, Mto1, Mtpap, Mtx1,
Muc13, Mus81, Myd88, Mydgf, Mylk3, Mzt2, N4bp2, Naa10, Naa20, Naa25, Naa30, Nacad, Nap1l4, Ncbp2, Nccrp1, Nck2, Ncoa4, Ncoa5, Ndrg2, Ndufa10, Ndufa13, Ndufa2, Ndufa5, Ndufa6, Ndufa8,
Ndufa9, Ndufab1, Ndufaf4, Ndufb6, Ndufb8, Ndufc1, Ndufs3, Ndufs6, Ndufs7, Ndufs8, Ndufv1, Ndufv2, Necap2, Nedd8, Nfatc3, Nfs1, Ngdn, Ninl, Nip7, Nme1, Nme2, Nme4, Nmt1, Noa1, Noc4l,
Noct, Nop10, Nop14, Npc1, Cnp, Nprl3, Sf1, Nrdc, Nsa2, Nsmaf, Nsmf, Nt5c3, Nt5dc2, Nubp1, Nubp2, Nudc, Nudcd2, Nudt2, Nudt7, Nup205, Nup210, Nup43, Nup50, Nup62, Nupr1,
Nusap1, Nutf2, Nxpe2, Oat, Oaz1, Oaz2, Odf2, Oga, Omp, Or10ag52, Or11h23, Or1j20, Or4x6, Orc6, Osgep, Osgepl1, Ost4, Ovol2, Oxld1, P4ha2, Pabpc1, Pacsin3, Paip2, Pakap, Paqr5,
Paqr9, Pard6a, Park7, Parp2, Pbdc1, Pcgf3, Pcgf5, Pcmt1, Pcyt1a, Pdap1, Pdcd10, Pdcd5, Pde6d, Pdk3, Pdzd11, Pdzk1ip1, Per2, Pex16, Pex3, Pex39, Pex7, Pfdn4, Pfkm, Pfn1, Pgap6,
Pigf, Pgghg, Pggt1b, Pgm2, Pgp, Pgrmc2, Phf10, Phf5a, Phtf2, Pi4k2b, Pip4k2a, Pip4k2c, Pkn2, Pknox1, Plcb2, Plec, Plek2, Plekhm1, Plekho2, Plgrkt, Plxna2, Pm20d1, Pmf1, Pml, Pmm1,
Pmvk, Pnpla2, Pnpla8, Poc1b, Pole3, Poli, Polr1f, Polr1h, Polr2d, Polr2j, Polr2l, Polr3b, Pomp, Pomt2, Pon2, Pop5, Popdc2, Ppa1, Ppa2, Ppat, Ppfia1, Ppid, Ppie, Ppif, Ppil1,
Ppp1ca, Ppp1cb, Ppp1r16b, Ppp1r1b, Ppp1r35, Ppp2ca, Ppp2cb, Ppp5c, Prlr, Prmt5, Prokr1, Prom2, Prpf38a, Prps1l3, Prr13, Prss34, Prxl2a, Psma2, Psma4, Psma5, Psma7, Psmb1, Psmb2, Psmb3, Psmb4,
Psmb6, Psmc1, Psmc2, Psmc3, Psmc3ip, Psmc4, Psmd1, Psmd10, Psmd12, Psmd13, Psmd7, Psmd9, Psme3, Psmg1, Psmg2, Ptbp3, Ptgr2, Ptp4a2, Ptp4a3, Ptpre, Lars1, Puf60, Pum1, Pycr2, Qars1,
Qrich1, R3hdm4, Rab5a, Rab5b, Rab5if, Rab6a, Rab8a, Rab8b, Rabac1, Rabggtb, Rad23a, Raet1b, Ralbp1, Ralgps2, Ramac, Ranbp1, Rangap1, Rarg, Rars1, Rars2, Rbm33, Rbm38, Rbm42, Rbm45, Rbx1,
Rcan3, Rcbtb1, Rcl1, Rdh11, Rec114, Rec8, Recql4, Reep6, Reln, Rer1, Resf1, Rfc2, Rfc3, Rfesd, Rffl, Rgcc, Rgs19, Rhobtb2, Rhot2, Rida, Ring1, Riok3, Rlf, Rmc1, Rmdn3,
Rmnd5a, Rnase4, Rnase6, Rnaseh1, Rnaseh2b, Rnf10, Rnf11, Rnf14, Rnf146, Rnf167, Rnf214, Snurf, Robo2, Rpa1, Rpl10, Rpl10a, Rpl11, Rpl12, Rpl13a, Rpl18a, Rpl19, Rpl21, Rpl23, Rpl23a, Rpl24,
Rpl26, Rpl27, Rpl27a, Rpl29, Rpl31, Rpl34, Rpl35, Rpl36, Rpl36al, Rpl38, Rpl4, Rpl7, Rpl8, Rplp0, Rplp1, Rpn2, Rpp25l, Rpp30, Rps10, Rps11, Rps12, Rps13, Rps15, Rps16, Rps19,
Rps2, Rps20, Rps27a, Rps27l, Rps29, Rps3, Rps4x, Rps5, Rps6, Rps6ka1, Rps8, Rps9, Rragd, Rrm2, Rrn3, Rrp1b, Rsad2, Rsl1d1, Rtkn2, Rtl8a, S100a13, S100a6, S100a8, S100a9, S1pr2,
Sall1, Samd4, Sar1b, Saraf, Sars1, Sart3, Sbno1, Scap, Scara5, Schip1, Scin, Scnm1, Sdcbp, Sdf2, Sdhc, Sec13, Sec22b, Sec31a, Sec61a2, Sec61b, Sec61g, Sec62, Selenbp1, Selenbp2, Selenoh,
Selenop, Selenot, Selenow, Sema5a, Serbp1, Serinc1, Serpinb6b, Sertad2, Sertad3, Sesn1, Sf3a3, Sf3b5, Sfxn1, Sgo1, Sh3glb1, Sh3yl1, Shc1, Shisa5, Shmt2, Siah1a, Siah1b, SIP1, Sirt2, Skic8, Sla2,
Slc12a1, Slc12a2, Slc1a4, Slc22a7, Slc25a10, Slc25a11, Slc25a12, Slc25a16, Gda, Slc25a24, Slc25a3, Slc25a38, Slc25a39, Slc25a47, Slc25a5, Slc2a9, Slc30a10, Slc30a6, Slc35b4, Slc41a3, Slc46a3, Slc48a1, Slc4a1, Slc52a2, Rft1, Slc9a1, Slc9a7,
Slx9, Smc5, Smg6, Smim15, Smim7, Smox, Smpd1, Snap23, Snap29, Snca, Snip1, Snn, Snora65, Snrnp25, Snrpa, Snrpa1, Snrpd1, Snrpd2, Snrpf, Snrpg, Snupn, Snx15, Snx8, Soat2, Sod1,
Sord, Sox6, Sox7, Sp140, Spag7, Spata24, Spcs1, Specc1, Spib, Spop, Spta1, Sptb, Sqstm1, Sra1, Srp9, Srrd, Srsf10, Srsf3, Ss18l2, Ssr4, St3gal3, St3gal5, St6gal1, Stab1, Stab2,
Stard10, Stat6, Steap3, Stk17b, Stk24, Stk3, Stmp1, Stradb, Strip2, Stx4a, Stxbp5l, Sumo2, Supt4a, Supt4b, Surf2, Suz12, Svbp, Swap70, Swsap1, Swt1, Syndig1l, Syngr4, Synrg, Taar3, Taf10,
Taf11, Taf12, Taf13, Taf9b, Tamm41, Tango2, Taok3, Tapt1, Tarbp2, Tardbp, Tax1bp1, Tbc1d7, Tbca, Tbcb, Tbcel, Tbk1, Tbp, Tbx6, Tbxas1, Tcaim, Tceal8, Tceanc2, Tcf25, Tcp1, TCTE3,
Tdrd3, Tecr, Tedc2, Telo2, Ten1, Tent4a, Polk, Tent5c, Terf2, Tex30, Tfb1m, Tfdp2, Tfg, Tgm1, Tgm2, Thap4, Timm10b, Timm17a, Timm21, Timm44, Timm8b, Timmdc1, Tipin, Tirap, Tk1, Tmcc2,
Tmed4, Tmem107, Tmem120b, Tmem128, Tmem131l, Tmem147, Tmem14c, Tmem160, Tmem200b, Tmem208, Tmem223, Tmem256, Tmem33, Tmem40, Tmem59, Tmem9b, Tmlhe, Tnfrsf10b, Tnk1, Tnrc6a, Tomm22, Topbp1, Tor1a, Tor1b, Tpd52l2,
Tpgs2, Tpi1, Tprg1, Tprkb, Tpst2, Traf3ip3, Traf6, Trafd1, Trak1, Trak2, Tram1, Trappc1, Trappc2b, Trappc2l, Trib3, Trim10, Trim23, Trim26, Trim28, Trim34a, Trim56, Trmt10c, Trmt2a, Trmt61a, Troap,
Tsc1, Tsc2, Tsc22d2, Tsen15, Tsfm, Tspan14, Tspan8, Tsr3, Ttc14, Ttc27, Ttc33, Ttc9c, Tubb1, Tubb4b, Txndc15, Txnip, Txnl4a, Txnrd2, Tyms-ps, U2af1l4, Uap1, Uba7, Ubap1, Ubap2, Ubb-ps,
Ube2b, Ube2d3, Ube2f, Ube2frt, Ube2h, Ube2k, Ube2l6, Ube2m, Ube2o, Ube2q1, Ube2r2, Ubl7, Ubox5, Ubp1, Ubqln5, Uck2, Unc119b, Unc93b1, Upk1b, Uqcc2, Uqcr10, Uqcr11, Uqcrc2, Uros, Usp1,
Usp16, Usp18, Usp37, Usp39, Usp45, Uspl1, Vamp7, Vangl1, Vars2, Vcf1, Vdac1, Vkorc1, Vma12, Vopp1, Vps29, Vps35, Vps4a, Blm, Vrk1, Vrk2, Vwa5a, Vwa7, Washc3, Wbp1, Wbp2,
Wdfy1, Wdr13, Wdr45, Wdr46, Wdr59, Wwp1, Wwp2, Xist, Xpa, Xpnpep1, Ybx3, Yipf4, Yju2, Yod1, Ypel3, Ypel4, Ypel5, Ywhag, Ywhaq, Zbtb35, Zbtb5, Zbtb7a, Zbtb8os, Zc3h13, Zc3h18,
Zcchc24, Zcchc3, Zdhhc23, Zdhhc6, Zfand6, Zfhx4, Zfp2, Zfp219, Zfp251, Zfp276, Zfp410, Zfp472, Zfp511, Zfp637, Zfp639, Zfp654, Zfp655, Zfp672, Zfp809, Zfp874b, Zfp930, Zfpm1, Zkscan14, Znhit3, Zscan21,
Zswim7, Zwint, Zzef1
